LJP009 HCC515 24H-GDC-0879-0.37
Homo sapiens, Enrichr library LINCS L1000 Chem Pert

Set type: genes differentially expressed after treatment with a drug or compound
Resource: https://clue.io/

Up-regulated or higher (26):
MT2A EPHA3 ADAM28 TM4SF1 DMAC2L APOLD1 STC1 MAGEA6 MAGEA12 RELB HSD17B11 FOSL1 IRS2 DUSP6 LEF1 PSPH IL1R2 AREG IGHD PHC2 CD55 SLC7A11 DKK1 POSTN MAGEA3
CHST2

Down-regulated or lower (34):
INSIG1, SLC38A1, TSC22D3, FCHO1, VDAC1, AK4, SCNN1A, COL4A5, CFB, SCD, DPP4, CRABP2, S100A7, CD9, GRHPR, C3, BMP4, GPX3, MXRA5, MATN2, PTGIS, PDZK1IP1, DEGS1, TRA2A, CLEC2B,
SCGB2A2, PHACTR2, LCN2, NAT1, CAMK2N1, H2AC6, S100A9, CDH3, GJA1
